Organism: Homo sapiens
Source: CM4AI KOLF21J CRISPRi Gene Perturbation Atlas, Harmonizome

Up-regulated genes (325):
DDI1, KCTD20, ADGB, GPR17, SIX1, PLA2G2A, CRB1, BIRC5, MYADML2, UGT8, SYNCRIP, MED10, SLC38A3, SVIP, SCARB1, CAPN10, PABPC1L2A, UPK3BL2, SPINK1, ABCA13, PGA5, RNF227, NOG, KLK1, DPH2,
ZFP28, ZP2, TBX22, TRPM7, SMCO2, ADCY4, GRIN2A, SLC26A7, PATE2, DRC10, STX17, NPY2R, TMC2, APMAP, RHBG, NOL9, CARD8, PIWIL3, OR2A25, CRTAC1, VEGFC, LEF1, UPF2, DNAAF8, TMEM225,
MOCOS, ALG10B, SULT1B1, IDI2, SGK2, PROB1, RIOK1, ABLIM3, IRF8, ARHGAP11A, SGIP1, MSC, ABCC3, FOXJ1, RANBP3L, OTOF, DIO1, AMIGO2, LRRC63, MSX2, CCN3, NIPAL4, THOC6, ZNF284, SLC5A8,
HPR, SPINK7, LMOD2, CLUL1, GABRB3, NR2C1, CHRNG, PCDHGA2, CTRB1, RCHY1, GJC2, ENPP4, F2RL2, XXYLT1, GTF2H1, SLCO1C1, ERVFRD-1, IL27, AGBL1, CETN3, TECPR2, CCSER2, CLEC4C, NPEPPS, GCSAML,
PRTN3, GDPD3, TOMM20L, GPR61, RNF41, DSC2, LIME1, RNF187, KCNT2, GFY, CARF, SPMIP9, MASTL, GRXCR1, ERGIC3, TTBK1, PDIA5, ALPG, C6orf141, CELA2A, ERVV-2, HTATSF1, ALOX15, TMEM54, CCDC170,
ZMYND12, ENDOV, ADGRV1, NSMCE1, CFAP251, ERFE, GPR26, POLR2F, BIRC7, KCNH4, LHFPL7, GPHA2, NT5C1B, ARL14EPL, NTPCR, REELD1, MAOB, DPH1, LRRN4, KLK5, BTNL8, SPACDR, TTC32, PRB2, ABCA9,
PLA2G4C, FNDC1, NDUFV3, VENTX, PBX4, PXK, KCNA1, COX6B2, GSTM4, GRK2, HES7, KIFAP3, THSD1, RNF17, MROH6, SLC22A13, RHOBTB1, CCL5, CD38, FOXA2, PRDX6, PRKCZ, GNL2, DNAAF19, ABCB11,
GOLGA8R, EOLA2, ENTPD3, SLC8A3, SGPP2, HAPSTR2, SCGB2B2, FGF23, ANKRD65, STRN4, MAP1LC3B2, TAS2R46, HLA-G, RAD52, MET, AGTPBP1, WDR87, AKT2, PDS5B, MYL4, ACBD4, BIRC3, PCBP2, MMP28, DNAAF2,
MANBA, TTC22, CD14, HAVCR1, TMOD4, ANGPT4, ZNF257, GFAP, NGEF, STYXL2, IQUB, BCL3, KYNU, SLC9C2, KIAA1549L, MIA, CAMTA1, CCDC159, NAP1L1, HBA1, FAM3D, VWA7, CCR3, BTG1, RAB11FIP4,
NOX3, ISLR2, H2BK1, EFCAB3, HMGCLL1, NFAM1, LIPF, SNED1, CDS1, RSPH4A, RNF212B, TBC1D10C, JAKMIP1, CAPN3, CAPNS2, MRPL33, PHLDB2, TFAP2A, UTS2, SPMAP2L, FXR1, FMO2, FIBP, NT5DC4, CRIP1,
TP63, NTRK2, PHF3, H2BC21, DPM1, SMIM17, F13A1, MAB21L2, RFTN2, MUC1, FCGR2A, MYLK2, GRHL1, GALNT18, DEFB109B, OVOL1, EPHA1, GYPA, ADAM18, IL1A, OAZ3, HGD, GDPD5, EIF2S2, DUSP9,
SERF1A, CD274, SLC2A4, MITF, CD164L2, IFT70A, CCDC83, DES, GCOM1, HHIPL2, SHE, HNF1B, SH2D4B, DNAH1, SP6, DDX43, GPER1, SOST, BLOC1S6, LRRTM4, ADAT3, H3C14, MRPL53, TM4SF20, TMEM100,
TEX11, SPTY2D1, RUMY4, TINCR, ADGRG3, LOC122526780, ICAM4, NCMAP, PTPRB, OXCT2, LYST, VWA3B, GAD1, ALDH1A1, MS4A5, ITK, NPIPA9, NAP1L5, ELAVL4, SPNS2, GSG1, SMKR1, FAM81B, TSPAN1, SDSL

Silenced gene: FBXO3
